Organism: Rattus norvegicus
Source: Enrichr library DrugMatrix
Set type: genes differentially expressed in rat or human cells and tissues after a compound
Resource: https://ntp.niehs.nih.gov/drugmatrix/

Up-regulated or higher (283):
Abra, Acadl, Acadm, Acat1, Acox1, Acta1, Acta2, Ada, Adam15, Adamts1, Adgre5, Adprhl1, Ak3, Alas1, Ankmy2, Anpep, Anxa1, Anxa5, Arap1, Arhgap44, Arhgdib, Atf3, Atp5mc3, Atp5mf, Bag3,
Bmpr2, Btg2, Bud31, C10h17orf58, C1qa, C1qb, C1qc, Cav1, Ccdc80, Ccl6, Ccn2, Ccng1, Cd36, Cd63, Cdc50a, Cdkn1a, Cebpd, Cfl1, Chkb, Churc1, Ciapin1, Ckm, Clic2, Clic5, Clpx,
Clu, Cnppd1, Col4a1, Col6a1, Col6a3, Cops9, Coq10a, Cox5a, Cox6a2, Cox7b, Cpt1b, Cpt2, Cryab, Csrp1, Csrp3, Ctla2a, Ctsd, Ctsf, Ctss, Cyp2c6, Cyp2e1, Ddc, Decr1, Depp1, Dkk3,
Dlc1, Dram2, Dsp, Dstn, Egr1, Ehd1, Eif3h, Eif4ebp1, Eif5, Emc3, Enc1, Esam, Etfb, Ets1, Ezh1, Fabp4, Fam111a, Fam162a, Fgf9, Fh, Fhl1, Fibin, Flna, Fmc1, Folr1,
Fos, Fth1, Gdi2, Glul, Gpc1, Gpihbp1, Gpnmb, Gstp1, Hadhb, Hdac5, Hectd1, Herpud1, Hip1, Hipk1, Hipk2, Hmgn1, Hprt1, Hspb6, Hspb7, Hspb8, Icam2, Id1, Id3, Ifngr1, Ifrd1,
Itgb1, Ivns1abp, Jam2, Jun, Junb, Kcnk3, Kdelr1, Klf4, Klf6, Klf9, Lamb2, Lamp1, Lcp1, Lgals3, Lmod2, LOC120101643, Lrp1, Ltap1, Lyve1, Lyz2, Man1c1, Mavs, Med1, Mfge8, Mgp,
Mrps23, Mtus1, Mybpc3, Myh11, Myh9, Myl3, Mylk3, Myot, Ndrg4, Ndufs2, Nedd4, Nek7, Nfe2l1, Nfe2l2, Nlgn2, Nme2, Nnt, Nol3, Nop53, Npm1, Nupr1, P4hb, Parm1, Pbld1, Pcca,
Pcolce, Pde4dip, Pdk1, Pdk4, Pdlim1, Pdlim3, Pecr, Penk, Per1, Phlda1, Phldb1, Plaat3, Plat, Plcg1, Plin3, Pmpca, Pnpla2, Pnrc1, Podxl, Postn, Ppfibp1, Ppp1cb, Prdx1, Prdx2, Prodh1,
Psmc2, Ptgr1, Qki, Rab11b, Ramp2, Rbm39, Retreg1, Retsat, RGD1561181, Rgs5, Rpl10, Rpl29, Rpl32, Rpl39, Rps11, Rps15, Rps17, Rps19, Rps20, Rps3a, Rrad, S100a4, Scp2, Sdhb, Secisbp2l,
Selenop, Serf2, Serping1, Sertad1, Sesn1, Sik1, Slc3a2, Slc40a1, Slc4a1ap, Slc6a8, Snw1, Snx33, Son, Sorbs1, Sox17, Sparcl1, Sptbn1, Srgn, Srsf5, Stat3, Stmn1, Stmp1, Sult1a1, Tagln, Tagln2,
Tceal9, Tcp11l2, Tgm2, Tgoln2, Timp4, Tln1, Tmem82, Tnfsf12, Tnni3, Tns1, Tob2, Tpd52l1, Tprg1l, Trim63, Trim72, Tsc22d3, Txn1, Txnip, Tyrobp, Uba2, Ube2b, Ubqln4, Use1, Vamp5, Vegfa,
Vps25, Vwf, Wbp2, Wdr45, Xirp1, Ypel3, Zfp36, Zfp36l1

Down-regulated or lower (317):
Mrpl43 Afg3l2 Rbbp7 Ptges2 Bola3 Actr10 Atp5f1d Timm21 Khk Pgp Ptpn11 Hcfc1r1 Ola1 Chmp5 Napa Babam2 Plpp3 Lynx1 Bpnt1 Casq2 Mbd3 Tle5 Atp5pb Dyrk2 Bmal1
Crybb1 Gclm Src Bpgm Me3 Akr1b1 Nudt4 Wdr1 Tmem147 Egln1 Micos10 Ldha Hadh Slc25a4 Hspe1 Ppp1cc Mpc1 Vdac3 Mtch2 Psmd6 Hspb3 Alas2 Tmem50b Ldhal1 S100a16
Cox14 Memo1 Doc2g Ppif Coq7 Mdh2 Tomm22 Dynll1 Rock2 Hk1 Egln3 Dnaja2 Uqcrh Cycs Tubb4b Cd74 Tmem41a Fblim1 Timm23 RGD1563521 Rnpep Akt1 Apln Mtx2 Sln
Pcsk7 Ca3 Ccdc141 LOC100125365 Phospho1 Nrep Uqcc2 Calm3 Hbs1l Csde1 Hltf Mknk1 Mfap5 Ahdc1 Pacc1 Irf9 Atp5mc1 Ndufb5 Map2k1 Ubl3 Wdr83os Idh3a Sub1 Mrpl45 Cltc
Phb2 LOC100910973 Mgat3 Ywhah Timm17a Atp1b1 Nptxr Dnajc15 Tmem134 Eln Spink8 Hibadh Tmem38a Lage3 Ctnnal1 Inha Ucp2 Tmem14c Dennd5a Grn Uqcrc2 Itgb1bp2 Mrps35 Araf Pgam1
Arl6ip5 Zfand6 Rps8 Mrpl11 Ltbp4 Pts Ndufa5 Dlat Rab3a Slc38a2 Hrc Chordc1 Lrpprc Coa5 Ndufb7 Pfdn1 Arl2bp Fhl2 Gja1 Snrnp27 Mrpl17 Ehd4 Kcnk2 Cx3cl1 Psmb3
Mrps7 Kgd4 Mrps25 Tmed7 Myadm Ciao2b Mrpl41 Ldhb Ybx3 Pgm5 Sod2 Ndufa3 Mcrip2 Acy1 C1qbp Mrpl28 Cavin1 Alkbh3 Cox7a2l Ctbp1 Arid2 Tigar Rnf7 Ppa1 Msln
Pgk1 Ndufaf8 Tnni3k C20h6orf136 Pdlim4 Cox18 Timm10 St3gal5 Fbln5 Emc6 Ibsp Dusp7 Bzw2 Psma4 Mrpl16 Prph Ppp1r18 Zfp330 Tmcc2 Sdhd Mef2a Amhr2 Dhrs11 Mims1 Banf1
Dffa Rbpms2 Phpt1 Tmem126a Shb Hacd1 Bckdhb Klhl41 Actn2 Smad5 Apoe Eef2 Pcsk6 Kcnt1 Plk2 Ca14 Tspan3 Pla2g5 Atp5f1c Hopx Lrrc4b Tcp1 Mrps16 Inpp5a Mfn2
Trex1 Guk1 Popdc1 Dhrs7c Nap1l4 Acot13 Nid2 Cidea St3gal6 Habp4 RT1-Da Mdh1 Cox10 Ucp1 Wls Pacsin2 Lamtor1 Fuom Hmga2 Faap24 G0s2 Ndufb11 Tsc22d1 Psme2 Mrpl42
Psme1 Sh3bgr Mrps30 Tmem65 Pitpnb Cavin3 Smap2 Sert1 Sypl1 Tfrc Rpl12 Amfr Rarres2 Kmt2b Fgl2 Pkdcc Marchf6 Suclg1 Sparc Ndufv2 Rtl8a Mmp15 Ppp2ca Popdc2 Calm2
Hhatl Macrod1 Efr3a Usp5 Rnf10 Acaa2 Ppp1r14c Ngdn Actl6a Fbxw5 Ankrd10 Ankrd9 Igfbp5 Pyroxd2 Sod1 Btbd1 Cisd1 Usp28 Snapin Ptgis Rtn2 Irf7 Pklr Prkar2a Iqsec2
Cd1d1 Tpm1 Akr1a1 Hspa5 Ndufb10 Isg20l1 Abi3bp Chst10 Tsc22d4 Pmm2 Acadvl Ndufb8 Tmem256 Ldb3 Tmem80 Rcan2 Plpp7

Set: Nifedipine-1022 mg/kg in CMC-Rat-Heart-3d
